# GSE193258,GSE193259 2 V 4 OSIMERTINIB HUMAN

Organism: Homo sapiens
Source: Enrichr library RummaGEO DrugPerturbations 2025
Set type: genes differentially expressed after treatment with a drug or compound
Resource: https://rummageo.com/

Up-regulated or higher (1461):
A1BG, AASDHPPT, AATF, ABCA1, ABCC4, ABI3, ABR, ABRAXAS1, ABTB3, ACAD10, ACADM, ACADS, ACLY, ACSM5, ACTR8, ACVR1B, ACVR2B, ADAM22, ADAMTS10, ADAMTS13, ADAMTSL1, ADAMTSL3, ADARB1, ADGRD1, ADH5,
ADPRM, ADTRP, AFAP1L1, AFF4, AGAP3, AGO2, AGPAT4, AGPAT5, AGTPBP1, AHRR, AK4, AKAP10, AKR1B10, ALG10B, ALG6, ALOX12, ALPK3, ALPP, AMPD2, ANAPC5, ANKRD1, ANKRD13C, ANKRD28, ANO10, ANO8,
ANPEP, ANTXR1, ANXA5, AP3S1, AP5S1, APMAP, APPL2, ARAP3, ARF3, ARFGEF1, ARHGAP31, ARHGAP42, ARHGAP44, ARHGAP9, ARHGEF40, ARHGEF7, ARL6IP4, ARPC3, ARRDC2, ARSK, ARTN, ASAP1, ASAP3, ASB12, ASPHD1,
ASXL1, ATF7, ATF7IP, ATG2A, ATG4C, ATG7, ATM, ATN1, ATOX1, ATP10A, ATP11C, ATP5F1B, ATP5MC2, ATP5PB, ATP6V0B, ATP6V1B2, ATP6V1C1, ATP7B, ATP8B2, ATPAF1, ATRN, ATXN2, ATXN7, AZIN1, B4GALNT4,
B4GALT5, BACC1, BACE1, BAG2, BAIAP2L2, BAZ2A, BBS2, BBS9, BBX, BCAS3, BCKDHB, BCL7A, BCL9, BCORL1, BDH2, BDNF, BEX3, BEX4, BHLHE41, BHMT2, BICC1, BIVM, BLTP1, BNC2, BNIP3L,
BOD1, BOK, BORCS6, BPNT1, BRD3OS, BRF2, BRIP1, BRK1, BRWD3, BTBD19, BTBD3, BTBD8, BTF3L4, BTG3, BTN3A3, C12orf43, C12orf75, C1D, C1GALT1C1L, C1orf115, C1orf50, C20orf141, C20orf96, C21orf91, C2CD5,
C5orf24, C5orf63, C6orf89, CA12, CACNB1, CACNG8, CADPS2, CALCOCO1, CALCR, CALHM1, CALHM2, CAMKK2, CAMTA2, CAND1, CAPN5, CAPRIN2, CBR4, CBY2, CC2D1B, CC2D2A, CCDC124, CCDC169, CCDC25, CCDC51, CCDC88A,
CCNG1, CCNH, CCT2, CCT6A, CCT8, CDA, CDIP1, CDK17, CDK18, CDK4, CDK7, CDKN2A, CDON, CELSR3, CENPV, CEP164, CEP170, CEP83, CFAP144, CFAP251, CFAP410, CFAP418, CFAP57, CFAP68, CHCHD2,
CHD4, CHD6, CHD7, CHMP5, CHPT1, CHRNB1, CHST11, CHURC1, CLASP1, CLCN3, CLIP2, CLIP4, CLMP, CLNS1A, CLSTN1, CLTA, CLUH, CMTM6, CMTM7, CNKSR3, CNN3, CNOT10, CNOT2, CNOT7, CNPY2,
CNTLN, COA7, COL18A1, COL6A2, COL6A3, COMMD3-BMI1, COMMD9, COPS5, COQ5, COQ8A, CORIN, CORO1C, COX10, COX14, CPNE7, CPVL, CRCT1, CREB5, CREBL2, CREBRF, CRELD1, CRISPLD2, CRLF2, CRMP1, CSDE1,
CSF1, CSF2RA, CSNK1G3, CSNK2A2, CSPP1, CSRNP2, CT83, CTBS, CTC1, CTIF, CTNS, CTSF, CTTNBP2NL, CUL4B, CUL5, CXADR, CYP2U1, CYRIB, CYTL1, CZIB, DAB2, DAZAP2, DBT, DCAF10, DCAF6,
DCAF7, DCLK2, DCP1A, DCP1B, DCP2, DCTN2, DCTN4, DDB1, DDHD1, DDHD2, DDX43, DDX54, DELE1, DEMA1, DENND2A, DENND5A, DENND5B, DENR, DGAT2, DGKG, DGLUCY, DHRS7B, DHX30, DHX33, DHX37,
DHX40, DIABLO, DISC1, DIXDC1, DLAT, DLGAP4, DMAP1, DMGDH, DMRTA1, DNAAF9, DNAH1, DNAH11, DNAH5, DNAI4, DNAJB4, DNAJB5, DNAJC18, DNAJC7, DNM1, DNTTIP2, DOC2A, DOC2B, DOCK6, DOCK7, DOK4,
DOK7, DPH1, DPH2, DPH5, DRAM1, DRAM2, DRC11, DRG2, DSC3, DSCAML1, DSTYK, DTD1, DTX3, DUSP16, DVL2, DYNC1LI1, DYNC2H1, DYRK2, DYSF, DZIP1, EBPL, ECHDC2, EDEM2, EDIL3, EEF1A1,
EEF2, EFCAB14, EFNB3, EFR3A, EGFLAM, EGFR, EGLN3, EHD2, EIF2B1, EIF3E, EIF3G, EIF3H, EIF4A1, EIF4B, EIF4G3, ELAC2, ELMOD1, ELOC, ELP3, EMC3, EN1, ENAH, ENPEP, ENTPD1, EP400,
EPHB2, EPHX4, EPN2, EPS15, EPS8L3, ERBIN, EREG, ERI3, ERICH1, ERICH5, ERO1B, ERVMER34-1, ETS1, EVC, EXT1, F2R, FAM117A, FAM124A, FAM162A, FAM168A, FAM171A1, FAM171A2, FAM216A, FAM53C, FASTKD5,
FBLL1, FBRSL1, FBXL13, FBXL20, FBXO10, FBXO17, FBXO21, FBXO41, FCHO1, FCHSD1, FDXACB1, FGF5, FGFR1, FGFR4, FHIT, FIP1L1, FKBP1A, FLCN, FLNC, FMNL1, FMNL2, FMNL3, FMO4, FNDC4, FNIP1,
FNTA, FOLR2, FOXJ3, FOXL1, FOXO3B, FRG1, FRMD4A, FRS2, FTCD, FTL, FUBP1, FXR2, FXYD5, FYCO1, FZD9, GABARAP, GABARAPL1, GABRB3, GABRQ, GATB, GATC, GBE1, GBP2, GCN1, GDPD5,
GFM2, GFRA1, GGT7, GIT2, GJB7, GJD3, GLDN, GLIPR2, GLIS3, GLMN, GLMP, GLS2, GLT8D1, GLT8D2, GMNN, GNAI1, GNAI2, GNAI3, GNAZ, GNB4, GNG12, GNG4, GNG5, GNPTAB, GNS,
GOLGA8A, GOLGA8T, GPAT4, GPBP1L1, GPR137B, GPR158, GPRASP2, GPSM3, GRIN2D, GRINA, GRN, GRSF1, GSDME, GSG1, GTF2B, GTF2H2, GTF2H2C, GTF2H3, GXYLT2, GZF1, H2BC9, H2BW2, H3C7, HABP4, HCAR1,
HDAC5, HDGFL3, HEATR1, HECTD3, HECTD4, HENMT1, HFE, HFM1, HINFP, HIP1R, HIVEP3, HKDC1, HMBOX1, HMGXB3, HNF4G, HNRNPA1, HOXA10, HOXB9, HOXC10, HOXC11, HOXC13, HRK, HS1BP3, HS2ST1, HSFX1,
HSPA13, HSPA4L, HYI, IBSP, ICAM5, IFI27, IFNE, IFTAP, IGDCC4, IGF2BP1, IL17RD, IL31RA, IMPA1, IMPDH2, ING4, INPPL1, INSR, INTS13, INTS8, INTS9, INTU, IP6K1, IPMK, IPO13, IPO8,
IRAK2, IRS2, ISCA1, ITGB1, ITPA, ITPR1, ITPR2, IVNS1ABP, JADE1, JAK1, JCAD, JMY, JRKL, JUN, KAT2A, KAT6B, KCNAB3, KCNH1, KCNIP1, KCNMB3, KCTD15, KCTD17, KDM1A, KDM2B, KDM4A,
KDM5A, KHDC3L, KIAA0408, KIAA1143, KIF25, KIF3A, KIF3C, KIRREL1, KIZ, KLHL27, KLHL9, KLRG1, KLRG2, KMT2A, KRR1, KSR1, LANCL2, LAPTM4B, LARS1, LCA5, LCN10, LCORL, LDHB, LDLRAD3, LEPROT,
LEPROTL1, LETM2, LGSN, LIAT1, LIMA1, LIMD1, LIMD2, LIX1L, LMBR1L, LMO4, LNX1, LOC102724428, LONRF1, LOXL2, LPAR4, LRP12, LRP6, LRRC10B, LRRC3, LRRC40, LRRC41, LRRC8D, LRRIQ3, LRRK1, LTA4H,
LY6K, LYPLA1, LYPLA2, LZTFL1, MAEL, MAF, MAGEB2, MAGED4, MAGOHB, MAJIN, MAP2K7, MAP3K15, MAP3K20, MAP3K21, MAP4, MAP7D3, MAPK7, MAPKAPK5, MAPRE2, MARCHF9, MAST2, MCAM, MCCC2, MCOLN1, MCOLN2,
MCRS1, MECOM, MED11, MED12, MED13L, MED17, MED24, MEIOC, METAP1D, METAP2, METTL15, METTL6, METTL8, MEX3A, MEX3B, MFSD12, MGAT4B, MICAL1, MICOS10-NBL1, MICU3, MIEN1, MIER1, MIGA1, MITF, MKKS,
MKRN2, MLF1, MLLT3, MLLT6, MLNR, MLXIP, MMAA, MMACHC, MMP24, MOSPD1, MOXD1, MRC2, MRE11, MRPL13, MRPL37, MRPL42, MRPL45, MRPS17, MRPS25, MRPS26, MRPS27, MRPS30, MRPS35, MSI1, MSRA,
MSRB3, MTCL3, MTDH, MTF2, MTFR1, MTFR1L, MTG2, MTMR9, MTURN, MTUS1, MXD4, MXI1, MYBBP1A, MYC, MYH10, MYL6B, MYLK, MYO1E, MYO9B, NACA, NALF1, NANP, NAP1L1, NAPB, NAT16,
NAT8, NATD1, NAV1, NBPF8, NCDN, NCKAP5L, NCOA2, NCOR1, NCR3LG1, NDUFAF3, NDUFAF6, NECAP2, NEDD4L, NEK6, NELFCD, NEU3, NEURL1, NEURL4, NFRKB, NFYC, NGLY1, NINL, NIPSNAP1, NISCH, NKAPD1,
NKIRAS2, NKX2-2, NKX2-5, NKX6-1, NLGN2, NME7, NMT2, NOA1, NOAZFP, NOCT, NOP14, NOP16, NOS1AP, NOTCH2, NOVA1, NPM1, NPPC, NPRL3, NR2F2, NR5A2, NRAS, NRDC, NRG1, NRK, NRSN2,
NSA2, NSMAF, NSMCE2, NSUN4, NTAQ1, NUDT6, NUMBL, NUP88, NXN, NXPE3, OAF, OBSL1, OCEL1, ODF2L, OGA, OGDHL, OMA1, ONECUT2, OOEP, OS9, OSBPL10, OSBPL2, OSBPL9, OSGEPL1, OSGIN2,
OXSR1, OXTR, P3H1, P3H2, PABPC1, PABPC4, PACRGL, PAFAH1B1, PAIP2, PALS2, PANK1, PAPSS1, PARS2, PAWR, PAX8, PBX1, PCDHA13, PCDHA8, PCDHAC1, PCDHB8, PCDHGA10, PCDHGA11, PCDHGA5, PCDHGA8, PCDHGB4,
PCDHGC3, PCED1B, PCGF2, PCMTD1, PCMTD2, PCOLCE2, PCSK1N, PDCD4, PDCD6IP, PDE1C, PDE4A, PDGFRB, PDHB, PDK4, PDS5A, PEAK1, PEX5, PFKM, PGM2, PGRMC2, PHB2, PHC1, PHETA1, PHF20, PHF23,
PHKG1, PHTF1, PHYHIP, PHYKPL, PIGG, PIGL, PIK3AP1, PIK3R2, PIK3R3, PIKFYVE, PIP4K2A, PIP4K2C, PITPNM3, PKIG, PKN2, PLA2R1, PLCB1, PLCG1, PLD2, PLEKHA4, PLEKHA5, PLEKHA6, PLEKHG4, PLEKHM3, PLEKHO1,
PLIN2, PLOD2, PLPP5, PLPPR2, PLSCR3, PLXNB3, PMFBP1, PML, PMP2, PNCK, PNKD, PNMA2, PNPLA6, PNRC1, POGLUT2, POLR1E, POLR3D, POLR3G, POMGNT1, POMGNT2, POP5, POPDC1, POTEE, POTEF, PPARGC1B,
PPFIBP1, PPM1E, PPM1H, PPP1CC, PPP1R12A, PPP1R3B, PPP3CA, PPP4R2, PRDM10, PRDM4, PRDX1, PRDX5, PRICKLE1, PRKAA2, PRKAB2, PRKAR2A, PRMT2, PRMT6, PRNP, PRR13, PRR5L, PRSS21, PRSS3, PSIP1, PSMF1,
PSPH, PTBP2, PTCD2, PTCH1, PTDSS1, PTGFR, PTH1R, PTMS, PTP4A3, PTPN11, PTPRA, PTPRF, PTPRG, PTPRJ, PTPRM, PTPRS, PUM1, PUS3, PWP1, PYGB, QARS1, RAB22A, RAB29, RAB2A, RAB5A,
RAB5B, RAB6B, RABEP1, RABGGTB, RACK1, RAD17, RALGPS2, RAP1A, RARRES2, RASA3, RASA4, RASAL2, RASGEF1C, RASGRF2, RB1CC1, RBBP9, RBM19, RBM24, RBM7, RBMS3, RBPMS, RBSN, RCL1, RCN3, RECK,
REXO2, RFTN1, RFX5, RHBDF2, RHOBTB1, RHOBTB3, RHOQ, RIC8B, RIMKLB, RIN2, RIPK2, RLF, RNASE3, RNASEK, RNF11, RNF123, RNF157, RNF2, RNF212, RNF214, RNF220, RNF38, RNF44, RNFT2, RPE65,
RPF1, RPL11, RPL14, RPL15, RPL18A, RPL19, RPL22, RPL22L1, RPL23, RPL26, RPL28, RPL29, RPL31, RPL32, RPL34, RPL35A, RPL36, RPL36A, RPL37, RPL39, RPL41, RPL5, RPL6, RPL7, RPLP0,
RPS14, RPS20, RPS23, RPS25, RPS27, RPS28, RPS3, RPS3A, RPS4X, RPS6, RPS8, RPSA, RRM2B, RRP1B, RRS1, RSBN1, RTL3, RTL5, RTL8B, RTL8C, RTN2, RUFY1, RUSC2, SARAF, SAT2,
SATB2, SBK2, SBNO1, SBSPON, SCAF11, SCAMP1, SCAMP5, SCARB1, SCG5, SCGB3A2, SCN8A, SCO1, SDCBP, SDHB, SEC14L4, SEC61G, SELENOF, SEMA3E, SEMA5B, SEMA6C, SERBP1, SERF1A, SERINC3, SERTAD2, SETD1B,
SETD5, SETDB1, SFMBT1, SGCA, SGTB, SH2B2, SH3BGRL, SH3GLB1, SH3RF3, SHC2, SHFL, SHISA5, SHOC1, SHOX2, SIDT2, SIGLEC9, SIK3, SIM2, SIN3B, SINHCAF, SKI, SKIC3, SLC10A4, SLC15A4, SLC16A1,
SLC16A4, SLC16A6, SLC19A1, SLC22A3, SLC25A20, SLC25A38, SLC27A1, SLC27A5, SLC2A13, SLC30A7, SLC35D2, SLC35E2B, SLC35F2, SLC35F3, SLC39A10, SLC39A14, SLC43A1, SLC44A3, SLC4A3, SLC4A7, SLC4A8, SLC5A3, SLC6A11, SLC75A1, SLC7A2,
SLC7A7, SLC9B2, SLCO1B3, SLCO1B3-SLCO1B7, SLFN12, SLIT2, SLU7, SMAD9, SMARCA5, SMARCC1, SMARCD1, SMCR8, SMG5, SMIM10, SMIM20, SNAI2, SNAPC4, SNORC, SNX16, SNX2, SNX7, SOBP, SOS1, SOWAHC, SOX12,
SP8, SPAG7, SPANXN3, SPART, SPATA6, SPATC1L, SPECC1, SPESP1, SPMIP4, SPRING1, SRFBP1, SRGAP2, SRGAP2B, SRGAP2C, SRPX, SRSF11, SRSF12, SRSF9, SS18L1, SSBP3, SSR2, ST3GAL2, ST3GAL3, ST6GALNAC6, STAC,
STAG2, STARD9, STAT6, STAU2, STBD1, STK4, STON1, STRIP1, STX11, STX16, STX2, STXBP1, SULT4A1, SUMF1, SUMF2, SVBP, SYCP2, SYNJ2, SYNPO, SYNRG, SYT1, SYT14, SZT2, TAC4, TAF4,
TARBP2, TASOR, TASP1, TBC1D20, TBC1D32, TBC1D3D, TBC1D4, TBC1D5, TBC1D9, TBC1D9B, TBCK, TBK1, TBKBP1, TCAIM, TCEAL9, TCEANC2, TCF24, TERF1, TESK2, TEX15, TFAP2A, TFCP2, TFDP2, TFPI, TGFB2,
TGIF2, THBS4, THEM4, THEMIS2, THNSL1, THNSL2, THRB, TIMD4, TIMM22, TLCD5, TLL1, TM2D1, TMBIM4, TMCC2, TMED5, TMEM102, TMEM11, TMEM120B, TMEM135, TMEM170B, TMEM230, TMEM231, TMEM233, TMEM263, TMEM43,
TMEM44, TMEM63C, TMEM69, TMEM70, TMLHE, TMOD2, TMSB15C, TMT1A, TNFRSF10D, TNFRSF25, TNIK, TNKS, TNNT1, TOMM20, TOP1, TOP2B, TOPORS, TP53INP1, TPD52, TPM2, TRAK1, TRAK2, TRAPPC1, TRIM15, TRIM33,
TRIM55, TRIO, TRNAU1AP, TRNP1, TRPC1, TRPM8, TRPS1, TRPV1, TRUB2, TSC22D1, TSEN2, TSFM, TSPAN31, TSPAN9, TSPYL4, TSPYL5, TSR1, TTC3, TTC4, TTLL3, TTLL7, TUBB4A, TUSC1, TUSC3, TUT4,
TWF1, TXLNG, TXNDC12, TYW3, UACA, UBAP1, UBAP2, UBAP2L, UBE2E1, UBE2E2, UBE2H, UBE2K, UBE2W, UBE2Z, UBE3B, UBE4B, UBP1, UBR5, UBXN8, UFC1, UGCG, ULBP1, ULK1, UNC119B, UNC93A,
UQCC5, UQCC6, UQCRB, UQCRH, UROD, USP19, USP22, USP24, USP25, USP30, USP33, USP46, UST, UTP25, VAMP5, VAPB, VAT1, VCPIP1, VEGFC, VGLL3, VGLL4, VIM, VIRMA, VOPP1, VPS11,
VPS33A, VWDE, VXN, WAC, WARS2, WASF1, WASF3, WASHC4, WASHC5, WDFY1, WDR12, WDR19, WDR3, WDR35, WDR47, WDR48, WDR59, WDR6, WDR81, WDR82, WNK1, WRN, WWTR1, XAGE1A, XCL1,
XPC, XPO7, XRN2, YAP1, YBX1, YBX2, YBX3, YEATS2, YTHDF3, YWHAE, ZBED3, ZBTB10, ZBTB4, ZBTB44, ZBTB46, ZBTB47, ZBTB5, ZC2HC1A, ZC3H12B, ZC4H2, ZCCHC18, ZCCHC7, ZDBF2, ZDHHC17, ZDHHC8,
ZEB1, ZEB2, ZFAND1, ZFAT, ZFC3H1, ZFHX2, ZFHX4, ZFP1, ZFTA, ZFYVE16, ZFYVE9, ZHX3, ZIC2, ZMYM3, ZNF141, ZNF18, ZNF239, ZNF25, ZNF257, ZNF280A, ZNF281, ZNF286A, ZNF33A, ZNF343, ZNF346,
ZNF37A, ZNF385A, ZNF395, ZNF426, ZNF438, ZNF445, ZNF449, ZNF516, ZNF529, ZNF532, ZNF550, ZNF557, ZNF579, ZNF585B, ZNF589, ZNF605, ZNF627, ZNF644, ZNF654, ZNF667, ZNF691, ZNF697, ZNF706, ZNF713, ZNF740,
ZNF84, ZNF862, ZNHIT6, ZRANB2, ZSCAN18, ZSCAN30, ZSCAN5A, ZSWIM6, ZYG11A, ZYG11B, ZZZ3

Down-regulated or lower (950):
A4GALT, AAGAB, ABAT, ABCA4, ABCB11, ABHD11, ABHD15, ABHD16A, ABHD17C, ABHD2, ACO2, ACOT1, ACP2, ACP7, ACSF2, ADAM10, ADAMTS14, ADCK2, ADGRF4, ADGRF5, ADGRG1, ADIRF, AKAP9, AKR1B1, AKT1,
ALCAM, ALDH3A1, ALDH3A2, ALDH6A1, ALG12, AMZ2, ANGPTL2, ANKRD35, ANKRD54, ANO1, ANXA11, ANXA7, AP1B1, APCDD1, APIP, APOBEC3B, AREL1, ARFGAP3, ARFGEF3, ARHGAP27, ARHGAP28, ARHGAP32, ARHGAP40, ARHGAP8, ARHGEF1,
ARPC5L, ARPIN-AP3S2, ARRDC1, ARSA, ASCC2, ASS1, ATAD5, ATF6B, ATL2, ATOSA, ATP11B, ATP1B1, ATP5F1C, AUTS2, B2M, B3GALT4, B3GNT2, B3GNT3, B4GALT1, BAIAP2L1, BATF, BAZ1B, BCAM, BCOR, BEND7,
BID, BLCAP, BLVRA, BLVRB, BMP7, BPGM, BRD1, BRINP1, BRPF3, BUB1B-PAK6, BZW1, C15orf62, C19orf47, C6orf132, C6orf47, C6orf62, C6orf89, CABIN1, CADPS2, CALM2, CANT1, CAPN1, CAPN15, CAPNS2, CBX4,
CCDC134, CCDC33, CCDC88C, CCM2, CCND1, CCPG1, CCZ1B, CD46, CD55, CD82, CD99, CDC42BPG, CDC42SE2, CDC5L, CDH5, CDPF1, CDYL, CEACAM6, CELF2, CELSR1, CENPQ, CEP170B, CEP20, CEP72, CERS6,
CHORDC1, CIAO3, CIART, CIB1, CLDN4, CLDND1, CLIC1, CLPTM1L, CNOT12, CNPY3, CNRIP1, COBLL1, COG7, COMT, CORO1A, CORO1B, CORO6, COX19, CPA6, CPNE1, CPSF2, CRACR2B, CREB3L2, CREG1, CRELD2,
CRISP3, CROT, CRYBG1, CSNK1E, CSNK2B, CSRNP3, CST1, CST4, CSTA, CTDSPL2, CTF1, CTNND1, CTSD, CTSE, CTSV, CUEDC1, CUL9, CYB5B, CYFIP1, CYP27C1, CYP2S1, CYP51A1, CYSRT1, CYTH1, DAB2IP,
DAPK2, DCLRE1C, DCUN1D3, DDR1, DDX3Y, DEK, DERL3, DGAT1, DGCR6L, DHRS9, DHTKD1, DHX29, DKK2, DLG5, DLL4, DMPK, DMRTA2, DNAJB1, DNAJC17, DNAJC21, DNAJC9, DNPEP, DOCK8, DOCK9, DOLPP1,
DPP9, DRC8, DROSHA, DTX4, DUT, DYNLL2, ECE1, ECM1, EDC3, EEF2KMT, EFR3B, EHHADH, EIF1AY, EIF2AK1, EIF3C, ELOVL5, EMC10, EMP1, EMP2, ENTPD3, ENTPD5, EP300, EPB41L4A, EPGN, EPHB3,
EPHB6, ERAP2, ERBB2, ERG28, ERI2, ERLEC1, ERMP1, ERO1A, ESAM, ESRP2, ETFA, EVC2, EVPL, EXOC2, EXOC5, EXOC6, EXOC6B, EZR, F13A1, F8A2, F8A3, FA2H, FADS2, FAM107B, FAM110C,
FAM111A, FAM111B, FAM120AOS, FAM43A, FANCE, FANCI, FASN, FAXDC2, FBH1, FBLN1, FBP1, FBXL16, FBXL17, FBXL18, FBXO3, FBXO34, FBXO7, FBXO9, FBXW10B, FBXW2, FBXW4, FCGRT, FERMT1, FES, FGF19,
FIGNL1, FKBP3, FOXA1, FOXA3, FOXC1, FOXP4, FOXQ1, FSCN2, FSTL4, FUCA1, FUCA2, FURIN, FUT3, FUT6, FXYD3, FZD1, FZD10, GALNT1, GALNT10, GALNT15, GALNT3, GASK1B, GCHFR, GCLC, GDE1,
GDI2, GDPD3, GET4, GGA1, GGCT, GINS2, GIPC1, GK5, GLB1L3, GLCE, GLG1, GLRX5, GLYR1, GM2A, GNE, GNG11, GOLGA7B, GOLGA8B, GOLPH3, GOSR1, GPAT2, GPATCH11, GPD2, GPX3, GRHL1,
GRIK5, GSAP, GSE1, GSPT1, GSTT2B, GTF3C1, GTPBP1, GUSB, H1-2, H3-3B, HACD2, HADH, HAS3, HELLS, HFE, HID1, HIRIP3, HLA-A, HLA-B, HLA-C, HLA-E, HORMAD1, HOXB7, HOXD11, HRNR,
HS3ST1, HS6ST2, HS6ST3, HSD17B12, HSD17B8, HSP90AB1, HSPA14, HSPA5, HUNK, ICE2, IDE, IDH3A, IDI1, IER5, IFI27L1, IFNGR1, IGFBP4, IGFL2, IGFLR1, IL13RA1, IL4R, ILRUN, INAFM2, INPP4A, INPP5F,
IQCE, IQGAP1, IREB2, IRF2BPL, IRX1, IRX3, ISLR, ITGA2, ITGA6, ITPKA, ITPR3, IVL, JOSD1, KANK1, KAT8, KATNBL1, KAZALD1, KCND2, KCNK6, KCNN4, KDELR2, KDM5D, KHDRBS2, KHK, KHNYN,
KIAA0040, KIAA1671, KIF13A, KLF4, KLF5, KLF9, KLRF1, KNOP1, KRT13, KRT19, KRT6A, KRT6B, L3MBTL2, LAMA4, LAMB3, LAMC2, LAMP3, LARGE1, LARGE2, LARP4B, LDAF1, LEMD2, LGALS9, LGALS9C, LGALSL,
LGMN, LIMK2, LIPG, LIPH, LITAF, LMF2, LMO3, LMO7, LONRF2, LPAR1, LPIN1, LRATD1, LRIG1, LRP11, LRRC1, LRRC45, LRRCC1, LRRTM1, LSM2, LYSET, LYSMD4, LYZ, MAB21L4, MACROH2A1, MAGEC1,
MAMDC2, MAN2A2, MAOA, MAP1LC3A, MAP2K1, MAP3K9, MAPK1, MAPK13, MAPK14, MAPK6, MB, MBOAT2, MCC, MCM10, MCM3, MCM5, MCTP2, MDFIC, MEA1, MED10, MEGF9, MESD, METTL27, METTL9, MFSD2A,
MGAM, MICA, MICALL2, MIDN, MINDY3, MIOS, MISP, MLXIPL, MMP1, MMP15, MMP7, MMS22L, MMUT, MOB1A, MORC4, MPO, MPP7, MRM1, MRM2, MRPL58, MRPS18A, MRS2, MSH6, MSLN, MST1R,
MVD, MVP, MYCN, MYEF2, MYO10, MYO19, MYO3B, MYO5C, N4BP3, NAGA, NAPRT, NBEAL2, NCAPH2, NCCRP1, NDUFA6, NDUFB10, NEBL, NECTIN1, NECTIN3, NEK9, NETO1, NFATC2IP, NGRN, NHERF1, NHSL1,
NIBAN1, NKD1, NLRC5, NMNAT2, NOTCH3, NPBWR2, NPC2, NPTN, NQO1, NRCAM, NRM, NSUN5, NT5C2, NUCB1, NUDT16L1, NUP153, NUP50, ODR4, OGDH, OSBPL3, OSBPL7, OSTF1, P4HB, PADI1, PALB2,
PAQR4, PCDH20, PCDH8, PCSK9, PCTP, PCYOX1, PDE8A, PDIA3, PDIA4, PDIA6, PDXDC1, PDZD2, PELI2, PER2, PER3, PFKFB2, PGAP2, PHF12, PHF2, PHF5A, PHKG2, PHYH, PI4K2B, PI4KA, PICK1,
PIGQ, PIGS, PIGW, PIK3C2B, PITRM1, PIWIL1, PKDCC, PKM, PKP3, PKP4, PLA2G3, PLAT, PLEC, PLEK2, PLEKHG4B, PLXNB2, PMEPA1, PNPLA8, POLDIP3, POMC, POMZP3, PON2, PORCN, PPARD, PPBP,
PPFIBP2, PPIL1, PPIL2, PPL, PPP1CA, PPP1R11, PPP1R16B, PPP1R3C, PPP1R9A, PPP4R1, PPP4R3A, PPP5C, PPP6R2, PREX2, PRIM2, PRKCH, PRMT2IP, PRPF38B, PRR15, PRR5-ARHGAP8, PRSS16, PRSS8, PSD4, PSMC1, PSMC2,
PSMC4, PSMC6, PSMD11, PSME4, PSTPIP2, PTER, PTGS2, PTPRT, PYCARD, QRICH2, R3HDM4, RAB11FIP4, RAB14, RAB19, RAB1A, RAB25, RAB27A, RAB38, RAB40C, RABGAP1, RABL2B, RAD51C, RALB, RANBP9, RAPH1,
RASSF10, RBBP8, RBL1, RBM17, RBM23, RBX1, RELCH, REXO2, RFFL, RFXANK, RHBDF1, RHBDL2, RHOT1, RIMOC1, RING1, RIOK1, RIPK1, RMDN3, RMI1, RMI2, RMND5B, RNASE1, RNF138, RNF141, RNF144B,
RNF208, RNF224, RNF39, RNF43, ROGDI, RPA3, RPL39L, RPS4Y1, RRAD, RREB1, RRP7A, RTN4R, RTRAF, RUNX3, RUSC1, RUSF1, S100A13, S100A14, S100A2, S100A6, S1PR3, SACK1E, SACK1H, SAMHD1, SAMM50,
SCAMP2, SCAPER, SCGB2A1, SCNN1B, SDC1, SDF2, SDF2L1, SDSL, SEC14L2, SEC16A, SELENOO, SELENOS, SEMA4A, SEMA4D, SERF2, SERPINH1, SESTD1, SETBP1, SGF29, SGMS1, SGPL1, SGSM3, SH3GL1, SHOC2, SHROOM4,
SIDT1, SIRAL2, SKIC8, SLC15A2, SLC16A2, SLC1A5, SLC20A1, SLC22A23, SLC22A31, SLC25A40, SLC25A45, SLC27A2, SLC34A3, SLC35B3, SLC39A7, SLC39A9, SLC44A1, SLC48A1, SLC4A11, SLC6A14, SLC71A2, SLCO3A1, SLFN13, SLK, SMARCB1,
SMARCD2, SMC6, SMDT1, SMG7, SMIM29, SMOX, SNAPC5, SNED1, SNRPN, SNTB2, SNW1, SOCS1, SORD, SORL1, SOS2, SOX14, SP5, SP6, SPECC1L, SPINT2, SPMIP5, SPNS2, SPPL2A, SPRR2A, SPRR2F,
SPRR3, SPTBN5, SQOR, SREBF2, SRP68, SSH2, SSH3, SSR1, STAMBP, STAP2, STARD10, STEAP1, STEAP4, STK17B, STK24, STN1, STRN, STS, SUCO, SUN2, SUV39H2, SWAP70, SYK, SYNGR2, SYPL1,
SYT17, SYTL1, SYTL2, TACC2, TANGO2, TAOK2, TAOK3, TAPBP, TBC1D10B, TBCC, TBL1Y, TBXT, TCF19, TCF20, TDRD9, TEAD1, TEAD3, TEDC2, TFAP2C, TFEB, TGFA, TGOLN2, TINF2, TIRAP, TJP2,
TK1, TLCD1, TLE2, TLE5, TLR4, TM9SF1, TMBIM1, TMC6, TMED10, TMED4, TMEM127, TMEM14A, TMEM184A, TMEM184B, TMEM214, TMEM259, TMEM40, TMEM41B, TMEM62, TMEM87A, TMEM87B, TMOD1, TMOD3, TMPRSS11E, TMPRSS2,
TMPRSS6, TMSB4Y, TNFRSF11A, TNFSF15, TNS4, TOB1, TOM1, TOMM6, TOR1AIP1, TOR3A, TOR4A, TP53I11, TP73, TPMT, TPRN, TRAF4, TRAPPC14, TRIM16, TRIM24, TRIM26, TRIM27, TRIM29, TRIM38, TRIOBP, TRIP4,
TRPM4, TSC22D3, TSPAN12, TSPAN13, TSPAN15, TSPAN3, TTC13, TTC7A, TTC9, TTLL11, TUT7, TWSG1, TXLNA, TXNDC11, TXNDC5, UBN1, UBR2, UBR3, UFD1, UGGT1, UGP2, UPK3BL2, USF2, USP39, USP6NL,
USP7, USP9Y, UTY, VAMP8, VDR, VGLL1, VPS35L, VPS36, VPS52, VRK2, VSNL1, VSTM2L, WDHD1, WDR90, WFIKKN1, WIPF1, WNT10A, WNT7B, XKRX, XPNPEP3, XRCC6, YIPF3, YLPM1, ZBED4, ZDHHC4,
ZDHHC6, ZFAND6, ZFP3, ZFP92, ZFY, ZFYVE19, ZMYND11, ZNF185, ZNF318, ZNF334, ZNF398, ZNF410, ZNF430, ZNF431, ZNF451, ZNF512B, ZNF592, ZNF655, ZNF672, ZNF714, ZNF75A, ZNF880, ZPLD1, ZSCAN12, ZSCAN29

Study: GSE193258, GSE193259
